# GNG3

Organism: Homo sapiens
Source: CM4AI KOLF21J CRISPRi Gene Perturbation Atlas, Harmonizome

Up-regulated genes (262):
A1CF, ABCA9, ABCB11, ACTL10, ADAM2, ADAMTS15, ADGRG3, ADH4, ADNP2, ADPRH, ADRA2A, AGBL4, AKR7A3, ALDH1A2, ALX1, AMDHD1, ANKRD1, ANXA8, APOL6, AQP5, ARK2C, ARL13A, ARMH3, ARRDC2, ASB15,
ATP13A5, ATP1A4, ATP1B4, B4GALNT2, BAHCC1, BCO1, BCO2, BLNK, BOLA1, BPTF, BTK, C14orf132, C1orf167, C1QTNF3, C22orf42, C5orf58, C8orf74, CA4, CCDC102A, CCDC110, CCDC154, CCDC38, CCR9, CD37, CD6,
CFAP65, CH25H, CHI3L2, CHRNB3, CLCNKB, CLRN1, CLRN2, CNTNAP4, COL4A5, COL6A5, COXFA4L3, CST7, CWH43, DDTL, DERPC, DLK1, ECE2, EPCIP, EQTN, FA2H, FAM240A, FBXO17, FGF3, FYN, GABRA1,
GATA1, GATA5, GBP6, GDF9, GFI1B, GIPC1, GJB1, GJB3, GLRB, GPR37L1, GPR68, GPR85, GZMM, H2BC14, HAO2, HEG1, HES3, HMGN2, HMX3, HNF1A, HPGDS, HPN, HRH4, HTR4, ICAM5,
IDO2, IHO1, IL27RA, INMT, INSL3, ISLR2, ITIH6, JPH1, KCNA6, KCNE1, KCNK7, KCNU1, KLF1, KLHDC2, KLHL17, KLK8, KRT17, KRT86, KTN1, KY, LDHC, LEMD2, LGSN, LILRA6, LIPN,
LMOD3, LRRC58, LRRK2, LRRTM1, LYNX1, MAB21L2, MAGEA2, MAS1, MCCD1, MIP, MMP20, MOBP, MS4A4E, MS4A6E, MSX2, MT1M, MUC1, MYBPC1, MYL4, NBPF12, NIM1K, NKX6-1, NLRP14, NPIPA5, NR2F2,
NSUN6, NXPH1, OPN1SW, OR51B5, OR52H1, OR8D4, OSCAR, P3R3URF, PCDHGA11, PCDHGA9, PCDHGB5, PDCD1LG2, PDE6C, PFKFB1, PGM5, PLBD1, PLEKHB2, PLOD3, PLTP, POM121L2, POMC, PON1, POTEE, PRB2, PRR11,
PRTN3, PSD4, PTK6, PTPN20, RAB15, RASA4B, RFX1, RIMBP2, RMI2, ROPN1, RSBN1, RSPO3, RTL9, SERINC1, SETD5, SFN, SFTPB, SH2D6, SHCBP1, SHH, SKOR2, SLC12A5, SLC17A6, SLC22A13, SLC22A14,
SLC38A3, SLC5A4, SLC9A1, SLC9A4, SNX4, SOX15, SP5, SPAG6, SPOCK2, SREK1IP1, SRGN, SSX5, STYXL2, SUN3, SYT4, SYTL4, TADA1, TBPL2, TBX20, TBX6, TDRD9, TEK, TEX38, TFEB, TIPE2,
TMEM150B, TMEM238L, TMEM72, TMEM86A, TMPRSS7, TMUB1, TNFRSF13B, TP53INP2, TPO, TRIM10, TRIM31, TRIM7, TSGA13, TTC9B, TWIST2, TXLNB, UBC, UBE2QL1, UGGT2, URB1, USPL1, UVSSA, VPS16, VSTM1, VSX2,
WDR54, WFDC10A, XKR3, XKR7, XKRX, YBX3, ZC2HC1B, ZFP69, ZNF365, ZNF593, ZNF593OS, ZNF835
